Organism: Homo sapiens
Source: Enrichr library LINCS L1000 Chem Pert
Set type: genes differentially expressed after treatment with a drug or compound
Resource: https://clue.io/

Up-regulated or higher (40):
- CEP97 (centrosomal protein 97)
- EP300 (EP300 lysine acetyltransferase)
- CD81 (CD81 molecule)
- DICER1 (dicer 1, ribonuclease III)
- SMC1A (structural maintenance of chromosomes 1A)
- APBB2 (amyloid beta precursor protein binding family B member 2)
- INVS (inversin)
- CYTH1 (cytohesin 1)
- ITGB3 (integrin subunit beta 3)
- CCL5 (C-C motif chemokine ligand 5)
- MBNL2 (muscleblind like splicing regulator 2)
- ERGIC3 (ERGIC and golgi 3)
- EHMT1 (euchromatic histone lysine methyltransferase 1)
- ANKRD12 (ankyrin repeat domain 12)
- BSPRY (B-box and SPRY domain containing)
- ICAM3 (intercellular adhesion molecule 3)
- BAG4 (BAG cochaperone 4)
- PHGDH (phosphoglycerate dehydrogenase)
- POLD4 (DNA polymerase delta 4, accessory subunit)
- CDHR1 (cadherin related family member 1)
- CAPRIN1 (cell cycle associated protein 1)
- ALDOB (aldolase, fructose-bisphosphate B)
- AASS (aminoadipate-semialdehyde synthase)
- ABCA4 (ATP binding cassette subfamily A member 4)
- NR2F6 (nuclear receptor subfamily 2 group F member 6)
- SYNGR3 (synaptogyrin 3)
- CLN3 (CLN3 lysosomal/endosomal transmembrane protein, battenin)
- NPBWR2 (neuropeptides B and W receptor 2)
- AMZ2 (archaelysin family metallopeptidase 2)
- KLHL21 (kelch like family member 21)
- IGHM (immunoglobulin heavy constant mu)
- FN1 (fibronectin 1)
- HSP90B1 (heat shock protein 90 beta family member 1)
- PMPCA (peptidase, mitochondrial processing subunit alpha)
- ST3GAL6 (ST3 beta-galactoside alpha-2,3-sialyltransferase 6)
- HOMER2 (homer scaffold protein 2)
- SH3BP5 (SH3 domain binding protein 5)
- NREP (neuronal regeneration related protein)
- PTK2B (protein tyrosine kinase 2 beta)
- LYRM1 (LYR motif containing 1)

Down-regulated or lower (32):
ACO2, ACOX3, ALDOA, ATP6V0A1, BCL6, CALM1, CCNC, CCZ1, CDC14B, CHML, CLEC1B, ERN1, GOLGA1, GTF2E2, IDH3A, ITCH, NOS3, OTUB1, P2RY14, PEX1, PLEKHH3, RBCK1, TEAD3, TMCO1, ZNF783,
ZNF787, ZNF79, ZNF821, ZNF83, ZNHIT2, ZNHIT3, ZNHIT6

Gene list: CPC014 HT29 6H-BRD-A59145032-10.0
